# Tbx3 Tbx3Iso1 Tbx3Iso2 Dcis-Like GSE126153 1

Organism: Homo sapiens
Source: Enrichr library RNAseq Automatic GEO Signatures Human
Set type: genes differentially expressed between conditions of a GEO RNA-seq study

Up-regulated or higher (250):
PIM3 CTC-518B2.8 GGT6 DHCR24 CERS4 GRHL1 ZFYVE1 RP11-192N10.2 ALDH5A1 HMGCS2 CRELD1 CFI CELSR2 PADI3 ARHGAP30 MUCL1 CALCOCO1 ALDH3B1 RAB26 TINCR ADGRF5 PTPN3 ADAMTSL4 FADS2 SRGAP3
BCL6 S100A8 SNCAIP PADI2 RARRES1 SLC2A12 ABCA2 NFATC4 BGN STRA6 SLC44A4 CREBRF RASGRF1 MEGF6 CPE C4A AHCYL1 CIMAP3 ANKRD35 PNPLA2 ALPK1 CTSD PPP1R16B CTSH TJP3
TTLL3 VILL TPRG1 NLRC5 LCN2 ALDH3B2 FXYD3 AKR1B10 CLCA2 FBXO32 DIO2 KLF9 SORT1 AC234582.2 ABCA7 DHRS3 PLEKHS1 CD99L2 ALDH3A1 GPNMB BBC3 DLK2 SASH1 PSCA MUC1
ZNF682 TMEM8B RBM47 PLIN4 MLXIPL IDH1 PPP1R1B KLK5 SYT12 CD14 ARHGAP23 SDS ACSS2 S100P RP11-432B6.3 MMP28 UPK2 TTC39A DDIT3 NOTCH3 CCDC33 EPS8L1 HAL CPD KIAA0513
CFB SEMA5A PROS1 B3GALT2 ACSL1 ZNF610 ALDH6A1 BLNK CACFD1 SLC5A5 FYB1 DPYD SOX4 POR SERPINB4 GLCCI1 AGT YPEL3 CLIC3 OLFML3 TP63 SAXO4 EPHX1 HSD17B2 TGFB2
H3C6 PLD1 RAB31 PPL SREBF1 CD36 FOXO6 CCDC69 CEACAM19 PLEKHA4 ENTPD2 FADS1 REPS2 PNPLA8 IKZF2 H6PD GRB7 PCSK1N TCP11L2 ENTPD8 SUSD2 PRR15L EPB41L1 MST1 SERPINA3
LRRC10B ZNF347 CEBPB TP53INP2 TMPRSS13 CYP4B1 GSTK1 HPN HBP1 ERBB3 TM7SF2 PECAM1 TESK2 AQP3 PKD1L2 GDF15 RNF39 GDPD3 BICDL2 ATP10A SMIM14 TCHHL1 TMC4 GGT5 PTGES
STAT2 LAMB2 SYNPO ATP6V1B1 IL20RB CASTOR3P FGB SPON2 SCD FGG DUSP4 GM2A TP53INP1 C1orf210 SACK1E ACSF2 IFITM1 PLEKHB1 COL5A1 MUC5B IP6K3 GATM CP GRAMD2A TNFSF10
AC234582.1 C4B_2 PC CHI3L1 AGXT PANK1 MXRA8 KLK8 STEAP4 SEMA4A LIMCH1 SERPINB3 DAPK2 BMF JMY SLC29A3 FOXO1 TLCD2 KLK9 ORAI3 PLIN5 MTUS1 NHERF1 SLC16A7 YBX2
KLHL24 SULT1C2 ATOSA SCPEP1 ITGA7 MVK GBP2 C11orf86 NPDC1 LOC102723475 TRAK1 RDH10 RCAN1 ABCA5 FOSL2 OSBPL5 MTHFR CPHL1P MAP3K12 FAT2 HCAR2 ELF3 TNFSF13 NFE2 THBS3

Down-regulated or lower (250):
AC011043.1, AC093838.4, ACTR3, ADD2, ADRM1, AEN, AGPS, AIFM2, AIMP2, ANGPTL4, ANKRD33B, ANKRD39, ANO1, ANXA6, ARL6IP6, ARPC2, ATIC, ATP5MC3, AXL, B3GALNT1, BCS1L, BIN1, BMAL2, BUB1, CBX3,
CCDC138, CCND1, CCNE1, CCT3, CD274, CD83, CDC25A, CDC42SE1, CDCA4, CDCA7, CHD1L, CHRNA5, CHST10, CHSY3, CIAO1, CLTB, CNOT9, COL13A1, COL1A1, COPS8, CTRL, CTSZ, CYCS, DAPP1, DDX18,
DDX56, DEGS1, DGKG, DKC1, DNER, DNPEP, DOCK10, DPY19L2P1, DUSP12, DUSP7, DYNC1I2, DZIP1L, EEPD1, EIF3J, EIF5B, EML1, ENPP1, EPDR1, ERVMER34-1, EVA1A, EYA2, FABP5, FABP5P7, FASTKD2, FCRLB,
FIGNL1, FJX1, FKBP14, FSCN1, G0S2, GAD1, GAL, GALNT18, GAP43, GAS2L1, GJA1, GJB3, GLS, GNAS, GPAT3, GPATCH4, GPC4, GPR63, GRB10, GSDME, HJURP, HLA-DPA1, HLA-DRB4, HOXA11, HS6ST2,
HSPB8, HSPE1, HSPE1P3, HYCC1, ID3, IL15RA, ITGB6, KAZN, KCNJ15, KCNMA1, KLF10, KRT5, LAD1, LAMB3, LANCL2, LHFPL6, LMNA, LNPK, LPAR3, LSM10, MALSU1, MAPRE2, MARCHF4, MCAM, MCM6,
METTL8, MISP, MLKL, MLLT11, MMP14, MOB4, MRPL30, MRPL32, MSANTD3, MTX2, MYH15, NCAPH, NCEH1, NEK3, NELFCD, NEMP2, NES, NFE2L3, NFKB2, NGEF, NIFK, NLRP1, NOP56, NOP58, NTSR1,
NUCLEOLIN, NUP42, ODC1, OTULINL, OVOL1, PAG1, PALLD, PALS2, PAX8, PEA15, PGBD1, PGF, PLAU, PLAUR, PLD5, PLEK2, PMEPA1, POLDIP2, POLM, POLR1F, POLR1G, POLR2D, POP1, PPP2R2C, PSMD1,
PSMD14, PTN, PTX3, PUS7, RAB22A, RADX, RALB, RASSF5, RIN1, RNF149, RNF216P1, RP11-603J24.9, RPL22L1, RPP25, RPS6KA4, SCG2, SEMA7A, SEPTIN10, SEPTIN7, SERPINE1, SF3B4, SGMS1, SH3KBP1, SKA3, SLC16A9,
SLC26A2, SLC29A1, SLC35F3, SLC46A1, SLC4A3, SLCO2A1, SNX10, SORD2P, SOWAHC, SPC25, STARD7, STEAP1, STEAP3, STK25, SUSD5, SYCP2, SYK, TAGLN2, TLR2, TMEM185B, TMEM200A, TMEM74, TMEM97, TMEM98, TNFAIP1,
TPD52L2, TPM3, TRA2A, TRIM16L, TRPA1, TSN, TUBA4A, TUBB6, TWF2, TXNDC9, TXNIP, UAP1, UGT8, UTP14A, VAPB, VIM, VOPP1, WDR75, WIPF3, WNT9A, XAGE2, XRCC5, ZC3H15, ZC3H8, ZNF618

Study: GSE126153
